Gene set: BTK knockdown 96h MCF7
Species: Homo sapiens
Database: Enrichr library L1000 Kinase and GPCR Perturbations
Set type: genes differentially expressed after knockdown, knockout, mutation or overexpression of the named gene
Resource: https://clue.io/

Up-regulated or higher (300):
DNALI1, RFPL1, NAA35, ST8SIA2, SMPD2, TMEM8B, YME1L1, HOXA2, LINC01587, PTH, MCAT, RAB11FIP3, DIAPH2, CATR1, TNK2, PGS1, SMG7-AS1, ZNF205-AS1, ADAM7, ABHD6, CRHR1, KRTAP1-3, ANKRD26, RPGRIP1L, C19orf73,
ARFGAP1, LIPA, IGF1R, KRTAP5-8, OR10C1, XYLB, NDOR1, LOC100127886, CHRM4, QKI, KAZN, SYCE1L, H2BC12, TMEM212, CRACDL, GALR2, CEBPD, RORC, G6PC2, SLC35A2, KDM8, RAX, RXRB, ALDOA, RARS2,
PRMT3, BPNT1, TLL1, LIMK2, ASCL3, SLC27A3, CFAP74, ZNF277, FAM204A, OR2B6, IGSF9B, CBLIF, RPL32, MAPK4, SCAI, DELEC1, DDN, NAA10, COQ8B, RPS2P45, CFAP46, RPL7, BLZF1, TMEM132A, WNT6,
SIGLEC1, THY1, WWP2, POTEKP, RGS4, PRSS16, GUCY2D, TET3, EDA, HADHB, WDR62, CERK, DDIT4, TSR1, DCAF15, SLC50A1, LINC00837, DHX32, CHAT, SLC4A10, RAG1, GHRHR, AKT2, ATG10, GMEB2,
HRH4, PHF3, RPS6KA6, SYT12, PQBP1, KCNA4, CHRNG, SLC31A2, TTC12, RIOK3, DNAJC17, FLJ11292, DRD2, DISC1, PURA, NEBL, LOC100131298, C22orf46P, VENTXP1, IFNA14, PPY2P, OR3A1, LOC729164, CEP295, VHL,
PGPEP1, OR2B2, CDKL5, CTNS, PCDHA9, CIAO3, CHKB, MIP, ZSCAN5A, MLLT10, FOXB1, MYH7, HCRTR1, ABHD18, GAS6, ZFP36, PPME1, CFAP43, WAC, IRF9, PPP1R3A, FETUB, GCK, CADM1, GPR162,
GLRA3, SDK2, PRO2012, SCN8A, ADAM5, ZNF507, CHST5, SCRN3, NMBR, LOC257152, SYCP1, OVOL2, QPCTL, GRM2, TCF20, CNTN5, INE1, FAM106A, CFAP68, DPYSL4, ZNF250, THRB, ATXN3, GRIN2A, CLCA3P,
HCG4B, NPM1, NEURL1, KCNJ2, ZNF710, RB1, CUL9, FAM224A, CYSLTR1, SUGP1, DMC1, RGS6, SEC14L3, TSHB, SIRT7, ROBO4, TAS2R3, AKAP8, TSLIG3A, INHBC, SEMA7A, HK3, GCM2, SCO2, RBP4,
AMELX, CABP2, PCID2, CCL2, MED17, SHB, ACAA1, DDB1, PAPPA2, MYH1, MED12, TUB, FBXW11, FLVCR2, LIPE, WWP1, GAREM1, IL18BP, RAVER2, PCDH17, LOC100505960, SGCD, CCNA1, NECAB2, FKBPL,
TXK, FBXL15, CBFA2T3, ALOX15, PTGER1, EMX1, TRIM15, AKAP6, ZNF280D, DRC3, OR2W1, PODNL1, VPS53, BCO1, PAFAH2, PRDM9, AVPR2, DENND1A, NDUFAF5, ELL, LOC100505870, TRD, TM4SF5, MRPS10, NPFFR1,
COLQ, ADCYAP1R1, ARHGEF15, B3GALT5, ZFP69B, AGBL3, IFNA7, CDH8, P2RX2, ACKR5, SLC22A13, MAU2, HTR1A, CRYBA1, DDIT3, NEUROG3, ADGRG1, PLCXD1, NOTCH1, PPA1, KIF25, DNAI1, MPP3, TIMM50, EEF1B2,
RAD21L1, DBT, FGD2, NRG2, GLRA1, HTR4, GAL3ST4, GUCA1A, CTBP2, CIRBP, IDH2, SIGLEC7, MTM1, TAS2R14, TRPC5, SATB1, OR6A2, AP4E1, PGP, CEP250, LAP3, WNT2B, RREB1, LPAL2, OR2F2

Down-regulated or lower (300):
NNT, ITGA2B, FGL2, FOSL1, TRIP12, USP6NL, BZW1, CBX5, LGR5, ARID4B, DPH2, PRUNE1, UBE2D1, KDELR2, TFAM, WNT11, NCOR1, RPL27, ZBED5, NAA80, ALOX12, RPL7A, STK25, DIMT1, SCAF11,
DENND2D, ATP8B3, RRP8, DUSP3, ZNF813, PWP1, PPP2CB, SLC35A3, ERBB3, SYMPK, PPP6R1, RNF2, RPS15A, TMEM183A, NASP, LGALS8, CYP4F2, MADCAM1, KANK2, MAPK1IP1L, NECTIN1, UBE2N, NRG1, PSMD11, ONECUT1,
IFT22, TAP1, SLC35F6, SEPTIN8, ADAP1, ERH, SYT2, CEND1, VCX2, EBNA1BP2, REPIN1, HES2, EEF1G, ARMC8, CLASP2, TMEM109, GSTT4, PSMB8, SCN1A, EXOSC4, FBXL5, TTTY15, MLLT11, CRX, CLUL1,
GET1, IPO9, DGCR11, ARSD, PPP2CA, DHDDS, CYP3A43, DICER1, HMG20B, YKT6, DHRS12, E2F3, ADORA1, TBR1, TPR, TAF10, PROX1, SPG21, MGAT2, MAP3K9, ZFP37, ATP6V0E2, NPAS3, MTHFD1, ERAP1,
RCE1, SPX, BAHD1, HDGFL3, IFI30, PIGC, SMURF1, ANKLE2, TBC1D13, CYP2U1, ILK, MAP4K5, CCZ1, ACADS, C2CD2L, COG4, TMEM43, CCDC70, TRIAP1, MYH14, PGAP6, COMMD9, S100A13, KLHL23, CMTM6,
ITGB8, TYMS, DNASE1L3, EFNA2, CBL, BAMBI, NRAS, TICAM1, ITSN2, ABCB6, APBA3, KIF1C, AGK, DFFB, ATRN, DHRS7, CLSTN1, SEMA6D, SMIM8, HNRNPDL, KRT35, STAMBPL1, BATF3, TIA1, TMEM50A,
ZFY, CCT2, CREB1, LRRC75B, GPR137, GEMIN2, FGF18, TASOR, RPS27, AMFR, CLPB, KPNA4, PSME1, CEBPZ, TRAK2, KCNA2, PARL, TACC1, KLHL29, TWF2, POLD1, H4C13, SLC5A5, KLHL21, ABLIM1,
HADHA, TENM4, FAM149B1, RFXANK, MNAT1, CFP, TIMCC, BBS10, SMIM14, SAC3D1, FAM66D, ATF2, TTC33, DNAJC16, RPS24, HOMER1, AUNIP, PSMD2, USP4, SORBS3, NMRK2, SFMBT1, TGFB1I1, ERCC2, CLIC4,
ZNF142, SIPA1, FERMT1, VASH2, LBR, PAX7, RPL21, GSTCD, TEX13A, TMPO, KRT37, KIF5C, ARPIN, RDH8, TNNC1, RRP1B, PNMA3, GRIK4, DNTTIP2, IFNG, RTF1, SOX1, UBE2A, ZZEF1, BCL7B,
ONECUT2, UTY, EMC8, TP53TG5, EML3, PXN, KCNAB3, INS, BFSP2, NDUFA9, RALY, MMP27, MSX1, CNTNAP1, RUNX1, NME7, AGO1, MAN2B1, HPRT1, LYN, API5, CZIB, SPACA1, B4GALT1, MAX,
CCKAR, PDE7B, LMTK1, PIWIL1, SLC61A1, ASH1L, PFKFB2, TUBGCP4, MTA2, RFC4, NXF1, POP5, NCBP2, CYP4F8, PPP1R2C, CTNNAL1, ZNF586, AP1G1, RNF139, DRP2, NUDT1, SENP5, UBE3A, TMEM160, ITGB5,
AIF1, GNPDA1, HOMER2, C2CD5, PSMC1, PIN1, SLC35F2, ZMYM6, KIR2DS2, CENPO, DNM1, SPDEF, MAGEL2, MAN1A2, POLG, KSR1, WNT8B, CD300C, OPTN, WNT16, PFKFB1, TRIM25, MPL, SMPDL3B, GSTA4
